SATB2 OE MOUSE GSE17490 CREEDSID GENE 2227 UP
Mus musculus (genes given as human orthologs), ChEA3 benchmark signatures

Content: genes that go up after a single transcription factor is knocked out, knocked down or overexpressed (GEO study)

Genes (129):
A1BG, ACOT1, ACSL4, ADGRL2, ALOX12, ANXA1, AP3M2, ARK2C, ATP1B1, CACNG7, CAT, CBY2, CCDC137, CCIN, CCN1, CCR8, CD177, CD7, CDH3, CIMIP2B, CLDND2, CNN2, COBL, COIL, COMMD9,
CPNE8, CSPP1, CYP26A1, DIMT1, DNAJC28, DNMT3A, DPP4, DPPA3, DPYSL3, DUSP4, DUSP6, EI24, ENPP2, ERMP1, FBXO34, FGFBP1, FRMD5, FZD7, GBP2, GCGR, GLRX, GLRX3, GOLT1A, GPX2, GSTO1,
HSH2D, IQGAP1, IRF2BP2, KCTD2, KLF2, KLHL27, KRTAP12-1, KRTAP21-1, LDHB, LIN7A, LRP2, LTC4S, LYN, MAGEE1, MAK, MC3R, MCAM, MME, MORC1, MORC4, MREG, MSMB, NMUR2, NPBWR1, NQO1,
NUDT10, NUDT11, ODF2L, OTX2, PDZRN4, PEG10, PHYH, PIGP, PIH1D2, PIM1, PLA2G7, POM121, PTP4A3, PTPRG, RBPMS2, RFPL4A, RITA1, RYBP, SACK1A, SATB2, SDC4, SERINC4, SERINC5, SGCB, SIRT1,
SLC10A1, SLC29A1, SLC39A2, SLC41A2, SLC9A3, SNORD37, SP140, SPRR2E, SPSB4, STK17B, STX3, SYCP3, TAAR3P, TAAR9, TARM1, TCEAL5, TMEM14A, TNIK, TRIM31, TRIM32, TRIM36, TRIM75, TTC39C, UBE3B, UNG,
VANGL1, VEGFD, WASF2, ZFAND3
